Organism: Homo sapiens
Source: Enrichr library LINCS L1000 Chem Pert
Set type: genes differentially expressed after treatment with a drug or compound
Resource: https://clue.io/

Up-regulated or higher (72):
- APPBP2 (amyloid beta precursor protein binding protein 2)
- ARG2 (arginase 2)
- ARHGDIB (Rho GDP dissociation inhibitor beta)
- ARHGEF6 (Rac/Cdc42 guanine nucleotide exchange factor 6)
- BCAT1 (branched chain amino acid transaminase 1)
- BCHE (butyrylcholinesterase)
- BST2 (bone marrow stromal cell antigen 2)
- C7 (complement C7)
- CBR3 (carbonyl reductase 3)
- CCND2 (cyclin D2)
- CDKN1A (cyclin dependent kinase inhibitor 1A)
- CELF2 (CUGBP Elav-like family member 2)
- CHI3L1 (chitinase 3 like 1)
- CHRDL1 (chordin like 1)
- COCH (cochlin)
- CORO1A (coronin 1A)
- CXADR (CXADR cell adhesion molecule)
- CXCL13 (C-X-C motif chemokine ligand 13)
- DCN (decorin)
- DDX3Y (DEAD-box helicase 3 Y-linked)
- DES (desmin)
- EIF1AY (eukaryotic translation initiation factor 1A Y-linked)
- ENPP2 (ectonucleotide pyrophosphatase/phosphodiesterase 2)
- EPHA3 (EPH receptor A3)
- FAM3C (FAM3 metabolism regulating signaling molecule C)
- FHOD3 (formin homology 2 domain containing 3)
- FLRT2 (fibronectin leucine rich transmembrane protein 2)
- FOSL1 (FOS like 1, AP-1 transcription factor subunit)
- FUT9 (fucosyltransferase 9)
- GAD1 (glutamate decarboxylase 1)
- GADD45A (growth arrest and DNA damage inducible alpha)
- GBP1 (guanylate binding protein 1)
- GDF15 (growth differentiation factor 15)
- GRAMD2B (GRAM domain containing 2B)
- GSTM3 (glutathione S-transferase mu 3)
- HGF (hepatocyte growth factor)
- HLA-DQA1 (major histocompatibility complex, class II, DQ alpha 1)
- ID4 (inhibitor of DNA binding 4)
- IGFBP1 (insulin like growth factor binding protein 1)
- IGFBP7 (insulin like growth factor binding protein 7)
- KCTD5 (potassium channel tetramerization domain containing 5)
- MAGEA3 (MAGE family member A3)
- MAGEA6 (MAGE family member A6)
- MLLT11 (MLLT11 transcription factor 7 cofactor)
- MMP12 (matrix metallopeptidase 12)
- MYH11 (myosin heavy chain 11)
- NCAM1 (neural cell adhesion molecule 1)
- NDRG1 (N-myc downstream regulated 1)
- NT5E (5'-nucleotidase ecto)
- PLS3 (plastin 3)
- PRG2 (proteoglycan 2, pro eosinophil major basic protein)
- PRKCA (protein kinase C alpha)
- PTGDS (prostaglandin D2 synthase)
- RADX (RPA1 related single stranded DNA binding protein, X-linked)
- RNF128 (ring finger protein 128)
- RPS4Y1 (ribosomal protein S4 Y-linked 1)
- SERPINE2 (serpin family E member 2)
- SESN1 (sestrin 1)
- SFN (stratifin)
- SLC37A4 (solute carrier family 37 member 4)
- SMTN (smoothelin)
- SPAG4 (sperm associated antigen 4)
- SPARC (secreted protein acidic and cysteine rich)
- SRGN (serglycin)
- STEAP3 (STEAP3 metalloreductase)
- TGFBR2 (transforming growth factor beta receptor 2)
- TIGAR (TP53 induced glycolysis regulatory phosphatase)
- TMEM158 (transmembrane protein 158)
- TSPAN12 (tetraspanin 12)
- TXNIP (thioredoxin interacting protein)
- VIM (vimentin)
- ZMAT3 (zinc finger matrin-type 3)

Down-regulated or lower (66):
- ABLIM1 (actin binding LIM protein 1)
- ACKR3 (atypical chemokine receptor 3)
- ADGRG6 (adhesion G protein-coupled receptor G6)
- ADM (adrenomedullin)
- ADRB2 (adrenoceptor beta 2)
- AKR1C1 (aldo-keto reductase family 1 member C1)
- AKR1C2 (aldo-keto reductase family 1 member C2)
- ALDH2 (aldehyde dehydrogenase 2 family member)
- ANPEP (alanyl aminopeptidase, membrane)
- ARID4B (AT-rich interaction domain 4B)
- BCL11A (BCL11 transcription factor A)
- CCNF (cyclin F)
- CD8A (CD8 subunit alpha)
- COL5A2 (collagen type V alpha 2 chain)
- CRABP1 (cellular retinoic acid binding protein 1)
- CTSZ (cathepsin Z)
- DKK1 (dickkopf Wnt signaling pathway inhibitor 1)
- DNAJB1 (DnaJ heat shock protein family (Hsp40) member B1)
- EGFL6 (EGF like domain multiple 6)
- GABRP (gamma-aminobutyric acid type A receptor subunit pi)
- GATA3 (GATA binding protein 3)
- GLUL (glutamate-ammonia ligase)
- GNLY (granulysin)
- GPRC5A (G protein-coupled receptor class C group 5 member A)
- H2AC6 (H2A clustered histone 6)
- HOXC6 (homeobox C6)
- HSPA6 (heat shock protein family A (Hsp70) member 6)
- HTATIP2 (HIV-1 Tat interactive protein 2)
- IGFBP6 (insulin like growth factor binding protein 6)
- JADE2 (jade family PHD finger 2)
- KAT6B (lysine acetyltransferase 6B)
- KRT19 (keratin 19)
- KRT7 (keratin 7)
- KYNU (kynureninase)
- LCK (LCK proto-oncogene, Src family tyrosine kinase)
- LMCD1 (LIM and cysteine rich domains 1)
- LPAR6 (lysophosphatidic acid receptor 6)
- LYN (LYN proto-oncogene, Src family tyrosine kinase)
- LYRM1 (LYR motif containing 1)
- MAP7 (microtubule associated protein 7)
- MARCKS (myristoylated alanine rich protein kinase C substrate)
- MCL1 (MCL1 apoptosis regulator, BCL2 family member)
- MDK (midkine)
- MYC (MYC proto-oncogene, bHLH transcription factor)
- NCK1 (NCK adaptor protein 1)
- NLRP2 (NLR family pyrin domain containing 2)
- NRIP1 (nuclear receptor interacting protein 1)
- OXA1L (OXA1L mitochondrial inner membrane insertase)
- P2RX5 (purinergic receptor P2X 5)
- PAX5 (paired box 5)
- PDGFRL (platelet derived growth factor receptor like)
- PFKFB3 (6-phosphofructo-2-kinase/fructose-2,6-biphosphatase 3)
- PIP (prolactin induced protein)
- PLAAT3 (phospholipase A and acyltransferase 3)
- PRKAR2B (protein kinase cAMP-dependent type II regulatory subunit beta)
- PROM1 (prominin 1)
- SERPINA3 (serpin family A member 3)
- SERPINB2 (serpin family B member 2)
- SMAD3 (SMAD family member 3)
- SRC (SRC proto-oncogene, non-receptor tyrosine kinase)
- SRSF6 (serine and arginine rich splicing factor 6)
- SYNGR3 (synaptogyrin 3)
- TCF7L2 (transcription factor 7 like 2)
- TNFAIP6 (TNF alpha induced protein 6)
- TSPYL5 (TSPY like 5)
- VGLL4 (vestigial like family member 4)

Gene set: LJP005 MCF7 3H-mitoxantrone-1.11
